# ACKR2

Organism: Homo sapiens
Source: Harmonizome dataset LINCS L1000 CMAP CRISPR Knockout Consensus Signatures
Set type: gene perturbation
Association: gene-gene associations by differential expression of gene A following perturbation of gene B
Measurement: gene expression by L1000 assay

atypical chemokine receptor 2 (NCBI Entrez Gene Database, 1238)

Increased expression (249):
RPS4Y1, SPARC, IFI27, FABP4, CD93, LGALS3BP, XPO7, MGP, SFRP1, NEBL, CXCL12, C7, RGS5, LOXL1, FXYD6, EIF1AY, FGF13, SPARCL1, EGR1, MAGEA3, NRN1, A2M, TIMM17B, KDM5D, IFI44L,
ALDOC, GNAS, EGR2, PTGER4, DPYSL3, TSPAN7, VWF, FHL1, FABP7, CDH5, ADH1B, SORBS1, IGF1, HEY1, SPRED2, IFI44, PTPRN2, PDE4B, CPE, APOLD1, LYZ, CRABP1, ASAP1, EDNRB, OAS1,
SERPINA1, NID1, PLN, ADGRF5, NES, OGN, LAMP3, TBX3, GIMAP6, TMEM255A, TIE1, LGALS13, TLR4, TFF1, ANOS1, CX3CL1, GPD1L, LDB2, ACKR3, WDR7, SRPX, COL14A1, SYNPO, NUDT9, AOC3,
LCP1, MAGEA12, LRP4, ASPN, NPY1R, RTN1, IFIT1, SEMA3C, CCNA2, EPAS1, TFDP1, MX2, SLC39A14, HBB, OAS2, RET, TUBB2B, MX1, AQP1, AZGP1, CHGB, HOXA5, NR2F2, DMD, ACAA2,
RNF128, NEDD9, FABP1, STON1, MAGED2, GPRASP1, ISG15, SP110, C1S, GIMAP4, PIK3CD, FGFR1, CCN2, S100A7, CEACAM5, IL33, MCAM, PLVAP, SETBP1, ATP8A1, PDE8B, TNS1, NTRK2, ACTA2, ID1,
GPM6B, CSGALNACT1, LAMA4, CCL5, TYRP1, TIMP3, HYAL1, SORL1, ADAMTSL3, TAF1D, IGFBP5, ARHGEF40, SOBP, BCHE, KARS1, GOT2, PCK1, ERLIN2, PAPSS2, MAF, LMO3, PDE2A, SYT11, NR2F1, PRKD3,
AOX1, EGR3, GIMAP5, GTF2H2B, APLP2, ERG, CLIC2, DLK1, ISLR, NAP1L3, PLXDC1, CXCL10, TMEM204, KYNU, L1TD1, ID3, EDNRA, CCL19, MAOB, CEP15, TRIM14, ALDH1A3, TRIM22, ADGRL4, VWA8,
NAP1L2, GCH1, TRIM36, CFI, FMO2, PDZD2, PRKCA, DIAPH2, GPC3, FBLN5, OLFM4, PKIA, DENND3, PLCB4, GSPT2, PER3, PBX1, DNAJA3, PDE3B, NFASC, POLR3G, GPR171, MYBPC1, SEC14L1, CD96,
CMAHP, NR4A1, PCGF2, GPR65, FOXN3, RAMP3, MTUS1, AKAP1, IKBKE, EPB41L3, CH25H, CD302, JPT1, PLSCR4, HS3ST3A1, GRK5, GEM, TCEAL2, ADAMTS5, RNPS1, AIM2, MACF1, PRRX1, P2RY14, PIEZO2,
LMO2, HLA-DRB1, SLC16A1, SLC46A3, ROBO1, GYG1, RGS1, EMCN, MARCKSL1, PHLPP1, ADRA2A, USP9Y, CHRDL1, NR3C2, NLGN4X, S100B, SCD5, NONO, POLA1, RUFY2, RNF144A, TFPI, EGFL6, PRKDC

Decreased expression (247):
CHAC1, LCN2, CA12, XIC, MAP7, PERP, PLK1, SLC7A11, TPD52L1, TFPI2, PLAAT3, ACAT2, FST, SCGB2A1, KRT19, ASNS, STXBP2, CITED2, IPO13, MBOAT7, GRK2, CAPN1, YBX3, TPSAB1, S100A9,
SCGB1D2, SLC38A1, BAD, PENK, SLC3A2, NNMT, TPM4, SLC7A5, WTAP, HBD, EMX2, WFDC2, GALNT3, VAMP8, SPINT1, TOR1A, P3H2, CEBPG, SERPINB2, PSAT1, MBL2, SPON2, DLX5, VTCN1, STC2,
ASRGL1, TOB1, NRGN, RIT1, EREG, FTH1, PF4, RSL24D1, SSBP2, CST6, DEPTOR, S100A12, PTP4A1, TBC1D9B, MPC2, HSPA2, EMP3, WASF1, TXLNA, KRAS, PRG2, AGR2, TGFB1, SLC38A2, RHOD,
AOC1, MUC1, CNOT3, AMDHD2, EHF, NFE2, SH3GLB2, GRB14, CTSV, PLK2, GADD45A, CCNG2, SLPI, PDCD10, NPY, ENC1, ITGA2B, FJX1, CYP51A1, SCAMP4, CYBA, CAPG, ARL4D, SPINT2, EFHC2,
CLC, CACNA1A, PSPH, EIF1AX, FOXC1, TSPAN1, TACSTD2, RESF1, HTRA1, CD9, FXYD2, LYPD1, REG1A, ANXA4, CXCL8, BTF3P11, BTBD2, GPR88, NXN, SLC30A1, ENAH, TRAPPC6A, AGAP1, DNM1L, DLGAP4,
HP, PPP1R15A, H1-2, GPR37, USP3, FOXJ1, PAEP, MUC16, OXSR1, S100A11, RNASE2, CTH, EPHB6, ANO3, AK1, CKAP4, BSG, GULP1, PTGES, GJA1, SGMS1, TCEAL9, CRYM, ANXA1, RTN3,
PTMS, GNA11, PLAAT4, ZSCAN18, COL4A5, PRKCI, DNALI1, TNNT1, UPK1B, GCNT3, EYA2, PTK2B, KCTD5, CPB1, ELF3, OSR2, OVGP1, IGFBP2, MMP7, PRSS8, HOXB6, HGD, FADS1, CKS2, TMEM259,
PRKCB, EZR, SH3YL1, DSE, CMTM6, ATP2B1, H2BC12, DCAF15, LIMD2, RGS14, DAPK1, PYCARD, TECR, CSRP3, CRLF1, TWF1, SDC2, EPHX1, NPC2, RAPSN, EPX, SHMT2, FCGR2B, COPE, KCNN1,
GPRC5A, LGALS1, RNF19B, EML3, CNIH4, AMIGO2, BBLN, BPI, KIF5B, FDPS, SREBF2, CAMP, STEAP1, HSPB1, PLPP2, ATXN10, DDIT3, TAC3, APOC1, NEDD4, XAB2, NXF3, IL1R1, NFATC3, PPA2,
GNB1L, CAPZA2, MARK2, CENPT, ICA1, YPEL5, FKBP8, BDNF, ARPP21, SSBP3, TPST2, DDN, BIK, FAM117A, HOXC6, SST, H2AC14, CTSG, NME5, RAMP1, ARHGAP22, CHI3L1

Link: https://ncbi.nlm.nih.gov/gene/1238
